Perturbed factor: SRSF7 (DataSet_02_89)
Species: Homo sapiens
Database: KnockTF
Method: differential expression after knockdown or knockout of a transcription factor or cofactor; direction is not given

Most changed genes, in the source's order (500):
CAV2, MYO7B, IGFN1, COL17A1, GULP1, SLC16A12, CPM, GDNF, LILRB3, PLA2G2A, KRT15, KLF4, TSHZ2, IYD, OTC, RFPL4A, RYR1, EREG, FAM177B, BMPER, VXN, GSDMA, PBX1, ARHGEF33, DUOX2,
KIF1A, ANKDD1A, MCTP1, ANGPT2, ETS1, ZIC2, IL31RA, GNAO1, DLX3, CXCR4, CDKN2B, CREB5, SLAMF9, LY6G5C, AREG, KRT20, C20orf144, PTPRD, PRKCB, SLC16A6, IL27, KCNF1, TNS4, GFPT2, EPB42,
ACP7, DUOXA2, TTLL6, TNFSF14, EPB41L4A, NFATC1, EGR3, EPHB3, SETD7, LBH, PAX6, MIR23AHG, ITGA10, EPHB1, PALLD, HTR1D, CORO2B, HDAC9, ADCY10, NHERF4, SYT13, PARP8, MATN3, S100A9, SEL1L3,
METRNL, UCA1, KCNH2, CFP, ENAM, ARK2C, TRIM7, CMKLR1, ADH1A, BCL2A1, GOLGA8IP, TMEM71, ALLC, COL14A1, MMP1, FUZ, VSIR, ANK1, PRDM1, IGSF9, PHACTR1, ARAP3, EPSTI1, MSN, TCF24,
CYP24A1, TGFB2, SHROOM4, HSPB8, CELA3B, FAM169BP, CACNA1F, ULBP1, ERC2, LILRA4, PAEP, SOCS3, MYEOV, ARHGAP22, TLX1, PCNX2, CALB2, CHST6, KRT12, ARL4C, DGKH, CCDC73, FRMD5, INHBB, CSMD3,
GSTA2, KRT80, NR4A2, TLR4, LAMC3, TNNC2, MYL11, DUSP5, P2RX1, CD93, GPBAR1, RASA3, THBS2, OR2H1, PLP1, CCN1, GPD1, ZNF423, BIN2, RPLP0P2, AKAP12, EFNB2, NRG1, NRCAM, LEMD1,
TUBA4B, SLC5A2, IGFBP3, MOXD1, GABRR2, FASLG, MYO18B, MMRN1, EGF, SCN2B, IL18, BANK1, CKMT1A, SLC5A11, PALM2AKAP2, TFF1, SYNPO, HCST, AGXT2, IL11, DIO1, ITGB7, SLC4A3, HES2, YPEL4,
PSG4, RAB3B, PAQR5, OXTR, CAMK2A, SEMA3C, HCK, KLF8, TULP1, CHST5, WDR93, GPR161, TNFSF15, ARHGAP40, MOV10L1, RND3, SCUBE2, FAM131C, VNN3P, DUSP4, LRAT, STON1, SPP1, KLF5, SLC22A7,
SERPINE2, GLIPR2, HHATL, ATP2C2, KLHL4, GALNT12, TP53AIP1, CHI3L1, TMEM132B, ACVRL1, GC, UROC1, EMB, MUC13, FSCN2, FPR3, CTAGE1, RPL21P28, GEM, NES, HRG, TRIM29, PRR15L, PNLIPRP2, PIP5KL1,
ZFYVE28, LRGUK, FJX1, FER1L4, NSD1, GPR179, NGFR, EEF1A2, TUBA1A, PLEK2, TNFSF12-TNFSF13, HBEGF, ETV2, SOX4, TTC9, CSGALNACT1, PHLDA2, RASL10A, TLCD3B, ZNF474, CPEB1, SNORA71B, MMP2, KCNN4, CLMB,
KRTAP5-9, BEAN1, LOXL2, RAB25, MYOF, FAM86B2, SLC17A8, TAC3, ALKAL2, RLBP1, CHRNA2, S100A3, NTSR1, RBP2, DISP2, SSBP2, L1CAM, PTHLH, TMEM92, CLCF1, RBP1, RASAL1, OTOF, DNAH6, DNAH7,
PLVAP, PRKG2, ARL11, LRATD1, FBLN2, WFIKKN2, SLC26A9, ZNF843, C2CD4C, LIAT1, PLA2G4E, VNN2, GRAMD1C, FXYD5, KLRC2, ATP5F1EP2, GNMT, ARHGEF10, CSDC2, FEZ1, PDE2A, EDN1, TANC2, CTXN1, SNORA71A,
RBM44, POTEE, FOSB, SPI1, TMEM156, TEX15, ACE, DCHS1, PRSS23, CSF1, CD3D, ODAD1, INS-IGF2, CRABP2, TANC1, SLC4A5, PLB1, ESAM, FLRT3, GABRE, VCAN, USH1C, CD79B, SNAI2, NPR3,
HSPA12B, CAPN9, EIF4E3, MYOZ3, PPP1R3B, NOXO1, ARC, SSTR3, DDC, AKR1D1, SLC6A16, MT1X, GALNT7, UBASH3B, CACNA1H, GAST, GGNBP1, LIF, GOLM1, FBXO32, OCLM, TMCC2, FAIM2, FGFBP2, ADAM8,
ABCG1, C6orf141, ASB4, CCND2, ITGA3, DPYSL3, DUSP13B, AHNAK2, KRTAP2-2, SLC16A5, PCSK5, PCLO, NYNRIN, KIF5C, FOXP3, SH2D3C, PXMP4, SLC4A9, PREX1, IL1B, SACK1C, PTPRB, ADAMTS14, CDH13, PNLDC1,
DNAI4, BMP6, ABCA9, XIRP2, SLC13A4, MMP10, ITGAM, HTRA3, KCND3, CYP7B1, MAF, PRF1, HBG2, C9orf57, PRR20D, PNMA2, PCDHGC4, PCDHGA3, DNM1, FBN3, RASL11A, SLC26A3, MPP2, TAGLN3, RAD51AP2,
SYTL4, AGAP5, CTSE, NAALADL1, AQP6, TFF2, MAP3K12, IL15RA, ZBTB20, TAGLN2, FAM78A, RASSF2, PGAM2, CD109, POTEF, GNG12, CES4A, BTBD19, HMGCS2, DLEC1, PRR18, IGFL4, ACOT6, TIMP1, PLA2G4C,
APOC3, MEIS3, SPATA12, LSP1, S100A2, DNAAF19, GGT5, TPD52L1, LBP, ASB2, DLX2, PSTPIP1, GRAMD1B, MCF2L2, CYP2C18, PACRG, SFRP5, IRF4, CAND2, VWA5B2, DOCK11, GNA14, GFI1B, SERPINA12, ABCA13,
NFAM1, MAGEA9B, BAAT, TMSB4X, KRT23, CYP2E1, MADCAM1, MALAT1, LIME1, NEURL3, HK1, TSPAN5, SNCG, KCNJ10, TRAF5, ADAM19, OLFML2A, ANXA3, HEPHL1, CES1P1, TIMP2, AHRR, MT1A, PPP2R3A, BIK,
TGM5, TGM3, RTN1, NR1I3, LAIR1, TENT5C, CXCR3, SLC22A25, FOXD4L5, LCK, MMP20, TBX4, ITGA5, RASD1, PRSS22, SMPD3, ARG1, CATSPERG, ITGA2, HOXA7, ADAMTS7, FBLN5, SLCO4C1, ARSI, ANKRD1
